CPC005 A549 6H-dihydroergocristine mesylate-10.0
Homo sapiens, Enrichr library LINCS L1000 Chem Pert

Set type: genes differentially expressed after treatment with a drug or compound
Resource: https://clue.io/

Up-regulated or higher (35):
- ITFG2 (integrin alpha FG-GAP repeat containing 2)
- ADCY9 (adenylate cyclase 9)
- CRBN (cereblon)
- NAXD (NAD(P)HX dehydratase)
- ARHGAP33 (Rho GTPase activating protein 33)
- COCH (cochlin)
- COPS7B (COP9 signalosome subunit 7B)
- IL22RA1 (interleukin 22 receptor subunit alpha 1)
- BIRC5 (baculoviral IAP repeat containing 5)
- DPT (dermatopontin)
- GLRX3 (glutaredoxin 3)
- OXA1L (OXA1L mitochondrial inner membrane insertase)
- CD164 (CD164 molecule)
- BTF3P11 (basic transcription factor 3 pseudogene 11)
- NOTCH1 (notch receptor 1)
- FRZB (frizzled related protein)
- PPP6R1 (protein phosphatase 6 regulatory subunit 1)
- IRAK3 (interleukin 1 receptor associated kinase 3)
- GGCX (gamma-glutamyl carboxylase)
- BATF (basic leucine zipper ATF-like transcription factor)
- DSG2 (desmoglein 2)
- CA12 (carbonic anhydrase 12)
- ARHGAP28 (Rho GTPase activating protein 28)
- ARHGAP35 (Rho GTPase activating protein 35)
- EP400 (E1A binding protein p400)
- ATF5 (activating transcription factor 5)
- CHAC1 (ChaC glutathione specific gamma-glutamylcyclotransferase 1)
- RETREG2 (reticulophagy regulator family member 2)
- KCNK5 (potassium two pore domain channel subfamily K member 5)
- ILK (integrin linked kinase)
- CDC14B (cell division cycle 14B)
- ETHE1 (ETHE1 persulfide dioxygenase)
- EN1 (engrailed homeobox 1)
- CD40 (CD40 molecule)
- CDH3 (cadherin 3)

Down-regulated or lower (32):
- PARP1 (poly(ADP-ribose) polymerase 1)
- ELAVL1 (ELAV like RNA binding protein 1)
- LOXL1 (lysyl oxidase like 1)
- FMO2 (flavin containing dimethylaniline monoxygenase 2)
- RNF34 (ring finger protein 34)
- ATXN7L1 (ataxin 7 like 1)
- BMP6 (bone morphogenetic protein 6)
- GDI2 (GDP dissociation inhibitor 2)
- C11orf71 (chromosome 11 open reading frame 71)
- CFH (complement factor H)
- CCP110 (centriolar coiled-coil protein 110)
- ATF4 (activating transcription factor 4)
- FUBP1 (far upstream element binding protein 1)
- AOAH (acyloxyacyl hydrolase)
- DLK2 (delta like non-canonical Notch ligand 2)
- CCDC59 (coiled-coil domain containing 59)
- GJB3 (gap junction protein beta 3)
- ARL4C (ARF like GTPase 4C)
- GRTP1 (growth hormone regulated TBC protein 1)
- CADM4 (cell adhesion molecule 4)
- ARHGAP15 (Rho GTPase activating protein 15)
- ERBIN (erbb2 interacting protein)
- COG7 (component of oligomeric golgi complex 7)
- ICAM1 (intercellular adhesion molecule 1)
- ACKR2 (atypical chemokine receptor 2)
- BBX (BBX high mobility group box domain containing)
- BRD4 (bromodomain containing 4)
- PRCP (prolylcarboxypeptidase)
- HRH3 (histamine receptor H3)
- C6orf62 (chromosome 6 open reading frame 62)
- RFC5 (replication factor C subunit 5)
- CRB1 (crumbs cell polarity complex component 1)
